Gene set: LJP006 HA1E 24H-GSK-2126458-0.12
Species: Homo sapiens
Database: Enrichr library LINCS L1000 Chem Pert
Set type: genes differentially expressed after treatment with a drug or compound
Resource: https://clue.io/

Up-regulated or higher (125):
- ABCC3 (ATP binding cassette subfamily C member 3)
- ABCG1 (ATP binding cassette subfamily G member 1)
- ACAA2 (acetyl-CoA acyltransferase 2)
- ACTA2 (actin alpha 2, smooth muscle)
- ALDH5A1 (aldehyde dehydrogenase 5 family member A1)
- ANGPTL2 (angiopoietin like 2)
- ANK3 (ankyrin 3)
- ANO1 (anoctamin 1)
- ANXA4 (annexin A4)
- ATP9A (ATPase phospholipid transporting 9A)
- BGN (biglycan)
- CAMK2N1 (calcium/calmodulin dependent protein kinase II inhibitor 1)
- CAMLG (calcium modulating ligand)
- CCDC28A (coiled-coil domain containing 28A)
- CCNB1IP1 (cyclin B1 interacting protein 1)
- CCNG2 (cyclin G2)
- CD44 (CD44 molecule (IN blood group))
- CDK19 (cyclin dependent kinase 19)
- CDKN1A (cyclin dependent kinase inhibitor 1A)
- CDKN1B (cyclin dependent kinase inhibitor 1B)
- CEP68 (centrosomal protein 68)
- CHI3L1 (chitinase 3 like 1)
- CHN1 (chimerin 1)
- CIAO3 (cytosolic iron-sulfur assembly component 3)
- CLEC2B (C-type lectin domain family 2 member B)
- COL3A1 (collagen type III alpha 1 chain)
- CREBL2 (cAMP responsive element binding protein like 2)
- CRYBG1 (crystallin beta-gamma domain containing 1)
- CTDSP2 (CTD small phosphatase 2)
- CTSK (cathepsin K)
- DDAH2 (DDAH family member 2, ADMA-independent)
- DDX3Y (DEAD-box helicase 3 Y-linked)
- DEPP1 (DEPP autophagy regulator 1)
- DSP (desmoplakin)
- DUSP6 (dual specificity phosphatase 6)
- EIF1AY (eukaryotic translation initiation factor 1A Y-linked)
- EIF2S3 (eukaryotic translation initiation factor 2 subunit gamma)
- EIF3F (eukaryotic translation initiation factor 3 subunit F)
- EIF3H (eukaryotic translation initiation factor 3 subunit H)
- EIF3L (eukaryotic translation initiation factor 3 subunit L)
- EIF4B (eukaryotic translation initiation factor 4B)
- EPS8 (EGFR pathway substrate 8, signaling adaptor)
- ETHE1 (ETHE1 persulfide dioxygenase)
- F2R (coagulation factor II thrombin receptor)
- FCGRT (Fc gamma receptor and transporter)
- FOXG1 (forkhead box G1)
- FOXN3 (forkhead box N3)
- FOXO4 (forkhead box O4)
- FXR1 (FMR1 autosomal homolog 1)
- GABRP (gamma-aminobutyric acid type A receptor subunit pi)
- GDPD5 (glycerophosphodiester phosphodiesterase domain containing 5)
- GSDMB (gasdermin B)
- GSN (gelsolin)
- H3-3B (H3.3 histone B)
- HAUS4 (HAUS augmin like complex subunit 4)
- HBP1 (HMG-box transcription factor 1)
- HEBP2 (heme binding protein 2)
- HES1 (hes family bHLH transcription factor 1)
- HPGD (15-hydroxyprostaglandin dehydrogenase)
- HSD17B11 (hydroxysteroid 17-beta dehydrogenase 11)
- HSD17B2 (hydroxysteroid 17-beta dehydrogenase 2)
- ID4 (inhibitor of DNA binding 4)
- IGBP1 (immunoglobulin binding protein 1)
- INSM1 (INSM transcriptional repressor 1)
- IRS2 (insulin receptor substrate 2)
- ITGB4 (integrin subunit beta 4)
- ITM2B (integral membrane protein 2B)
- JUP (junction plakoglobin)
- KCNN4 (potassium calcium-activated channel subfamily N member 4)
- KLHDC2 (kelch domain containing 2)
- LETMD1 (LETM1 domain containing 1)
- LGALS4 (galectin 4)
- LPAR6 (lysophosphatidic acid receptor 6)
- MMP11 (matrix metallopeptidase 11)
- MMP2 (matrix metallopeptidase 2)
- MMP7 (matrix metallopeptidase 7)
- N4BP2L1 (NEDD4 binding protein 2 like 1)
- NELL2 (neural EGFL like 2)
- NONO (non-POU domain containing octamer binding)
- NOP53 (NOP53 ribosome biogenesis factor)
- PAN2 (poly(A) specific ribonuclease subunit PAN2)
- PBXIP1 (PBX homeobox interacting protein 1)
- PECR (peroxisomal trans-2-enoyl-CoA reductase)
- PERP (p53 apoptosis effector related to PMP22)
- PGLS (6-phosphogluconolactonase)
- PLSCR4 (phospholipid scramblase 4)
- POSTN (periostin)
- PROM1 (prominin 1)
- PSIP1 (PC4 and SRSF1 interacting protein 1)
- PTPRO (protein tyrosine phosphatase receptor type O)
- RFNG (RFNG O-fucosylpeptide 3-beta-N-acetylglucosaminyltransferase)
- SESN1 (sestrin 1)
- SLC25A6 (solute carrier family 25 member 6)
- SLC35E2B (solute carrier family 35 member E2B)
- SNHG32 (small nucleolar RNA host gene 32)
- SOX4 (SRY-box transcription factor 4)
- SPSB3 (splA/ryanodine receptor domain and SOCS box containing 3)
- SQOR (sulfide quinone oxidoreductase)
- ST13 (ST13 Hsp70 interacting protein)
- SULF1 (sulfatase 1)
- SWAP70 (switching B cell complex subunit SWAP70)
- SYF2 (SYF2 pre-mRNA splicing factor)
- SYNE2 (spectrin repeat containing nuclear envelope protein 2)
- TCEA2 (transcription elongation factor A2)
- TCF7L2 (transcription factor 7 like 2)
- TGFB1I1 (transforming growth factor beta 1 induced transcript 1)
- TGIF1 (TGFB induced factor homeobox 1)
- TIMP3 (TIMP metallopeptidase inhibitor 3)
- TM4SF4 (transmembrane 4 L six family member 4)
- TMEM204 (transmembrane protein 204)
- TMSB15A (thymosin beta 15A)
- TNFSF10 (TNF superfamily member 10)
- TPP1 (tripeptidyl peptidase 1)
- TRAPPC6A (trafficking protein particle complex subunit 6A)
- TRD (T cell receptor delta locus)
- TRDV3 (T cell receptor delta variable 3)
- TXNIP (thioredoxin interacting protein)
- UBE2I (ubiquitin conjugating enzyme E2 I)
- UXT (ubiquitously expressed prefoldin like chaperone)
- VCAN (versican)
- VPS51 (VPS51 subunit of GARP complex)
- WDR13 (WD repeat domain 13)
- WDR45 (WD repeat domain 45)
- WEE1 (WEE1 G2 checkpoint kinase)
- ZNF277 (zinc finger protein 277)

Down-regulated or lower (141):
USP14, SUSD4, GPC3, RIOX2, AMMECR1, AKAP12, PTGDS, SQLE, TUBG1, DHCR24, PPP1R3C, AK4, C3, FABP5, TARS1, CYP51A1, ATP2B4, GSPT1, TARP, LRRC59, MYH10, DHRS2, LDLR, PDIA3, C7,
AK2, PAX8, LAPTM4B, ADAMTS1, WT1, PGK1, CCL2, MT1E, QPRT, FAM216A, P4HA2, CCDC47, HSPA1A, KDELR3, ACSL1, DEFB1, ELL2, ODC1, HIGD1A, PNP, P4HA1, ARF4, GLRX2, NCAM1, TUBB6,
C1orf116, DHCR7, PLOD2, MARS1, NOTCH2, SLC2A6, HP, SLC19A2, IARS1, MSMO1, ASNS, SSR1, TIMM17A, CXCL12, NPY, TNFAIP3, LEF1, ENO1, HMGCS1, IGFBP3, ACAT2, FKBP11, TFRC, GSTM3, YARS1,
ABAT, CYB5A, EGF, STC1, PUS7, S100A11, NAV3, IGKV4-1, SLC25A32, GPD1L, SRM, PGM1, CXCL1, BNIP3, PSMD14, JCHAIN, NOP16, ABCE1, TSLIG3A, HSPA5, COL9A3, SRPRB, PAK1IP1, INSIG1, XBP1,
ALDOC, SLC43A3, TNC, CYCS, CDC42, L1CAM, FAM162A, FKBP14, PEA15, ACLY, NOLC1, EIF2S1, SCD, STC2, IGL, PGM3, ICAM1, SORD, PSAT1, P3H2, SLC7A5, CLU, PYCR1, PNO1, NR3C1,
KDELR2, SERPINB2, HYOU1, BST2, AQP3, G3BP1, GARS1, PPIF, ME1, DDIT4, TMOD1, DLK1, GREB1, RAD23B, HSPB8, GALNT3
